Gene list: CRCGN012_HEPG2_24H:E05
Species: Homo sapiens
Database: Harmonizome dataset Carcinogenome Chemical Perturbation Carcinogenicity Signatures
Description: iq 1.31 um perturbation at 24 h in HEPG2 (Carcinogenome)
Set type: small molecule perturbation
Association: gene-small molecule perturbation associations by differential expression of gene following small molecule perturbation
Measurement: gene expression by L1000 assay

Increased expression (38):
- DYNLT3 (dynein light chain Tctex-type 3)
- AMDHD2 (amidohydrolase domain containing 2)
- ABHD6 (abhydrolase domain containing 6, acylglycerol lipase)
- ADGRE5 (adhesion G protein-coupled receptor E5)
- UBQLN2 (ubiquilin 2)
- STIMATE (STIM activating enhancer)
- CAPN1 (calpain 1)
- PPARG (peroxisome proliferator activated receptor gamma)
- ABCC5 (ATP binding cassette subfamily C member 5)
- ANO1 (anoctamin 1)
- CBR1 (carbonyl reductase 1)
- VPS28 (VPS28 subunit of ESCRT-I)
- CASP2 (caspase 2)
- P4HTM (prolyl 4-hydroxylase, transmembrane)
- CRTAP (cartilage associated protein)
- CTSL (cathepsin L)
- IKZF1 (IKAROS family zinc finger 1)
- NFATC4 (nuclear factor of activated T cells 4)
- RPP38 (ribonuclease P/MRP subunit p38)
- CSK (C-terminal Src kinase)
- NUDT9 (nudix hydrolase 9)
- STK10 (serine/threonine kinase 10)
- SPOUT1 (SPOUT domain containing methyltransferase 1)
- GPATCH8 (G-patch domain containing 8)
- SCRN1 (secernin 1)
- CHN1 (chimerin 1)
- CYCS (cytochrome c, somatic)
- TATDN2 (TatD DNase domain containing 2)
- OXCT1 (3-oxoacid CoA-transferase 1)
- RPL21 (ribosomal protein L21)
- C8A (complement C8 alpha chain)
- F9 (coagulation factor IX)
- SAA2 (serum amyloid A2)
- HSPD1 (heat shock protein family D (Hsp60) member 1)
- CNNM3 (cyclin and CBS domain divalent metal cation transport mediator 3)
- DYNLRB1 (dynein light chain roadblock-type 1)
- PRKCD (protein kinase C delta)
- EVL (Enah/Vasp-like)

Decreased expression (74):
- CDC20 (cell division cycle 20)
- PPP2R3C (protein phosphatase 2 regulatory subunit B''gamma)
- ST6GALNAC2 (ST6 N-acetylgalactosaminide alpha-2,6-sialyltransferase 2)
- FASTKD5 (FASTK mitochondrial RNA regulator 5)
- UBE3C (ubiquitin protein ligase E3C)
- CRELD2 (CRELD disulfide isomerase 2)
- CTNNAL1 (catenin alpha like 1)
- PCNA (proliferating cell nuclear antigen)
- DHRS7 (dehydrogenase/reductase 7)
- EGF (epidermal growth factor)
- TNFRSF21 (TNF receptor superfamily member 21)
- RPS6KA1 (ribosomal protein S6 kinase A1)
- USP6NL (USP6 N-terminal like)
- SLC7A5 (solute carrier family 7 member 5)
- CDC25B (cell division cycle 25B)
- FABP5 (fatty acid binding protein 5)
- CLPX (caseinolytic mitochondrial matrix peptidase chaperone subunit X)
- PLEKHJ1 (pleckstrin homology domain containing J1)
- STUB1 (STIP1 homology and U-box containing protein 1)
- ZMIZ1 (zinc finger MIZ-type containing 1)
- RFNG (RFNG O-fucosylpeptide 3-beta-N-acetylglucosaminyltransferase)
- LDHD (lactate dehydrogenase D)
- UGDH (UDP-glucose 6-dehydrogenase)
- CGRRF1 (cell growth regulator with ring finger domain 1)
- ZNF586 (zinc finger protein 586)
- TRIB3 (tribbles pseudokinase 3)
- PMM2 (phosphomannomutase 2)
- IARS2 (isoleucyl-tRNA synthetase 2, mitochondrial)
- GOLT1B (golgi transport 1B)
- CHMP4B (charged multivesicular body protein 4B)
- CHEK1 (checkpoint kinase 1)
- HMG20B (high mobility group 20B)
- PECR (peroxisomal trans-2-enoyl-CoA reductase)
- HSD17B11 (hydroxysteroid 17-beta dehydrogenase 11)
- TM9SF3 (transmembrane 9 superfamily member 3)
- B4GAT1 (beta-1,4-glucuronyltransferase 1)
- TLCD3A (TLC domain containing 3A)
- CNDP2 (carnosine dipeptidase 2)
- CD58 (CD58 molecule)
- MKNK1 (MAPK interacting serine/threonine kinase 1)
- LOC124907782 (dual specificity protein phosphatase 22)
- PEG10 (paternally expressed 10)
- GDF15 (growth differentiation factor 15)
- SESN1 (sestrin 1)
- FGFR4 (fibroblast growth factor receptor 4)
- GDPD5 (glycerophosphodiester phosphodiesterase domain containing 5)
- TCTN1 (tectonic family member 1)
- CD320 (CD320 molecule)
- CDC45 (cell division cycle 45)
- TIMM17B (translocase of inner mitochondrial membrane 17B)
- SLC35F2 (solute carrier family 35 member F2)
- MAP7 (microtubule associated protein 7)
- MAPKAPK5 (MAPK activated protein kinase 5)
- MACF1 (microtubule actin crosslinking factor 1)
- MELK (maternal embryonic leucine zipper kinase)
- DNM1L (dynamin 1L)
- MALT1 (MALT1 paracaspase)
- RNPS1 (RNA binding protein with serine rich domain 1)
- HMGCS1 (3-hydroxy-3-methylglutaryl-CoA synthase 1)
- DNM3 (dynamin 3)
- REG1B (regenerating family member 1 beta)
- HYOU1 (hypoxia up-regulated 1)
- CCNB2 (cyclin B2)
- KIAA0930 (KIAA0930)
- ZBTB35 (zinc finger and BTB domain containing 35)
- NVL (nuclear VCP like)
- TES (testin LIM domain protein)
- HSPA1A (heat shock protein family A (Hsp70) member 1A)
- MAP4K4 (mitogen-activated protein kinase kinase kinase kinase 4)
- COL17A1 (collagen type XVII alpha 1 chain)
- CLTB (clathrin light chain B)
- MBOAT2 (membrane bound glycerophospholipid O-acyltransferase 2)
- PRPF4 (pre-mRNA splicing tri-snRNP complex factor PRPF4)
- DNAJB2 (DnaJ heat shock protein family (Hsp40) member B2)
